Organism: Homo sapiens
Source: Harmonizome dataset Tahoe Therapeutics Tahoe 100M Perturbation Atlas
Set type: drug perturbation
Association: gene-drug perturbation associations by differential expression of gene following drug perturbation
Measurement: gene expression by RNA-seq

Increased expression (100):
- NAMPT (nicotinamide phosphoribosyltransferase)
- HSP90B1 (heat shock protein 90 beta family member 1)
- GOLGA4 (golgin A4)
- SMAD3 (SMAD family member 3)
- GPRC5A (G protein-coupled receptor class C group 5 member A)
- KDM2A (lysine demethylase 2A)
- AKAP12 (A-kinase anchoring protein 12)
- RBM39 (RNA binding motif protein 39)
- ELL2 (elongation factor for RNA polymerase II 2)
- HSP90AB1 (heat shock protein 90 alpha family class B member 1)
- FAM13A (family with sequence similarity 13 member A)
- TRIO (trio Rho guanine nucleotide exchange factor)
- PCBP2 (poly(rC) binding protein 2)
- HIF1A (hypoxia inducible factor 1 subunit alpha)
- RBMS3 (RNA binding motif single stranded interacting protein 3)
- NAV2 (neuron navigator 2)
- FNDC3B (fibronectin type III domain containing 3B)
- EEF2 (eukaryotic translation elongation factor 2)
- KMT2C (lysine methyltransferase 2C)
- ZNF292 (zinc finger protein 292)
- RB1CC1 (RB1 inducible coiled-coil 1)
- AKAP9 (A-kinase anchoring protein 9)
- HSPA5 (heat shock protein family A (Hsp70) member 5)
- SOD2 (superoxide dismutase 2)
- PRELID2 (PRELI domain containing 2)
- VEGFA (vascular endothelial growth factor A)
- OGA (O-GlcNAcase)
- CTNND1 (catenin delta 1)
- DSCAM (DS cell adhesion molecule)
- FBXL13 (F-box and leucine rich repeat protein 13)
- COG5 (component of oligomeric golgi complex 5)
- NPC1 (NPC intracellular cholesterol transporter 1)
- FTH1 (ferritin heavy chain 1)
- PABPC1 (poly(A) binding protein cytoplasmic 1)
- PTPRR (protein tyrosine phosphatase receptor type R)
- SBF2 (SET binding factor 2)
- CANX (calnexin)
- BHLHE40 (basic helix-loop-helix family member e40)
- UBR5 (ubiquitin protein ligase E3 component n-recognin 5)
- MYOF (myoferlin)
- DYNC1H1 (dynein cytoplasmic 1 heavy chain 1)
- UBA6 (ubiquitin like modifier activating enzyme 6)
- HNRNPA1 (heterogeneous nuclear ribonucleoprotein A1)
- MYH9 (myosin heavy chain 9)
- ESYT2 (extended synaptotagmin 2)
- LMAN1 (lectin, mannose binding 1)
- ANXA1 (annexin A1)
- RUNX1 (RUNX family transcription factor 1)
- FHIP1A (FHF complex subunit HOOK interacting protein 1A)
- USP34 (ubiquitin specific peptidase 34)
- UBR4 (ubiquitin protein ligase E3 component n-recognin 4)
- PJA2 (praja ring finger ubiquitin ligase 2)
- ITGB1 (integrin subunit beta 1)
- CALU (calumenin)
- EFNA5 (ephrin A5)
- BACE2 (beta-secretase 2)
- KDM3A (lysine demethylase 3A)
- PPFIBP1 (PPFIB scaffold protein 1)
- MAP2K1 (mitogen-activated protein kinase kinase 1)
- SPAG9 (sperm associated antigen 9)
- TBC1D5 (TBC1 domain family member 5)
- NBAS (NBAS subunit of NRZ tethering complex)
- FLNB (filamin B)
- GALNT2 (polypeptide N-acetylgalactosaminyltransferase 2)
- MON2 (MON2 regulator of endosome-to-Golgi trafficking)
- OS9 (OS9 endoplasmic reticulum lectin)
- SEC23A (SEC23 homolog A, COPII component)
- LIMCH1 (LIM and calponin homology domains 1)
- ZNRF1 (zinc and ring finger 1)
- ARF4 (ARF GTPase 4)
- NIPBL (NIPBL cohesin loading factor)
- P4HA1 (prolyl 4-hydroxylase subunit alpha 1)
- HELZ (helicase with zinc finger)
- ZFC3H1 (zinc finger C3H1-type containing)
- HDLBP (high density lipoprotein binding protein)
- PTPN14 (protein tyrosine phosphatase non-receptor type 14)
- HIVEP2 (HIVEP zinc finger 2)
- DOCK5 (dedicator of cytokinesis 5)
- ARRDC3 (arrestin domain containing 3)
- ACBD3 (acyl-CoA binding domain containing 3)
- PTPRM (protein tyrosine phosphatase receptor type M)
- SUCO (SUN domain containing ossification factor)
- PRRC2C (proline rich coiled-coil 2C)
- YBX1 (Y-box binding protein 1)
- OSMR (oncostatin M receptor)
- GIGYF2 (GRB10 interacting GYF protein 2)
- RICTOR (RPTOR independent companion of MTOR complex 2)
- PIK3C2A (phosphatidylinositol-4-phosphate 3-kinase catalytic subunit type 2 alpha)
- SIK3 (SIK family kinase 3)
- YEATS2 (YEATS domain containing 2)
- PARP8 (poly(ADP-ribose) polymerase family member 8)
- P4HB (prolyl 4-hydroxylase subunit beta)
- FOXO3 (forkhead box O3)
- DPYSL3 (dihydropyrimidinase like 3)
- PDK3 (pyruvate dehydrogenase kinase 3)
- APP (amyloid beta precursor protein)
- SLC6A6 (solute carrier family 6 member 6)
- ANKIB1 (ankyrin repeat and IBR domain containing 1)
- SETD5 (SET domain containing 5)
- RARB (retinoic acid receptor beta)

Decreased expression (100):
- FN1 (fibronectin 1)
- CAMK1D (calcium/calmodulin dependent protein kinase ID)
- TMSB10 (thymosin beta 10)
- ITPR1 (inositol 1,4,5-trisphosphate receptor type 1)
- NRG1 (neuregulin 1)
- HMGA2 (high mobility group AT-hook 2)
- CDH13 (cadherin 13)
- GLCCI1 (glucocorticoid induced 1)
- PITPNC1 (phosphatidylinositol transfer protein cytoplasmic 1)
- DPYD (dihydropyrimidine dehydrogenase)
- TIMP1 (TIMP metallopeptidase inhibitor 1)
- MTSS1 (MTSS I-BAR domain containing 1)
- TFPI2 (tissue factor pathway inhibitor 2)
- SERPINE2 (serpin family E member 2)
- SDK1 (sidekick cell adhesion molecule 1)
- AADAC (arylacetamide deacetylase)
- MSRB3 (methionine sulfoxide reductase B3)
- NTN4 (netrin 4)
- PTMA (prothymosin alpha)
- LOX (lysyl oxidase)
- FBN1 (fibrillin 1)
- GAPDH (glyceraldehyde-3-phosphate dehydrogenase)
- VIM (vimentin)
- CDK14 (cyclin dependent kinase 14)
- SCD (stearoyl-CoA desaturase)
- MAML3 (mastermind like transcriptional coactivator 3)
- MAGI2 (membrane associated guanylate kinase, WW and PDZ domain containing 2)
- CLMP (CXADR like cell adhesion molecule)
- PSD3 (pleckstrin and Sec7 domain containing 3)
- PDE4D (phosphodiesterase 4D)
- GNB1 (G protein subunit beta 1)
- S100A6 (S100 calcium binding protein A6)
- RABGEF1 (RAB guanine nucleotide exchange factor 1)
- CUX1 (cut like homeobox 1)
- APBB2 (amyloid beta precursor protein binding family B member 2)
- TPT1 (tumor protein, translationally-controlled 1)
- ANTXR2 (ANTXR cell adhesion molecule 2)
- IFI6 (interferon alpha inducible protein 6)
- LOC102724023 (glutamine amidotransferase class 1 domain containing 3B)
- BMPR2 (bone morphogenetic protein receptor type 2)
- IL1B (interleukin 1 beta)
- CYP1B1 (cytochrome P450 family 1 subfamily B member 1)
- STC1 (stanniocalcin 1)
- EFCAB13 (EF-hand calcium binding domain 13)
- LRMDA (leucine rich melanocyte differentiation associated)
- GLIS3 (GLIS family zinc finger 3)
- IFI44L (interferon induced protein 44 like)
- NHS (NHS actin remodeling regulator)
- MECOM (MDS1 and EVI1 complex locus)
- VCL (vinculin)
- ITGB3 (integrin subunit beta 3)
- WLS (Wnt ligand secretion mediator)
- EGR1 (early growth response 1)
- PRRX1 (paired related homeobox 1)
- NAP1L1 (nucleosome assembly protein 1 like 1)
- AGAP1 (ArfGAP with GTPase domain, ankyrin repeat and PH domain 1)
- TIMP3 (TIMP metallopeptidase inhibitor 3)
- VRK2 (VRK serine/threonine kinase 2)
- NLK (nemo like kinase)
- RPL35A (ribosomal protein L35a)
- WSB1 (WD repeat and SOCS box containing 1)
- NAV1 (neuron navigator 1)
- CD55 (CD55 molecule (Cromer blood group))
- INTS6 (integrator complex subunit 6)
- ENO2 (enolase 2)
- ZNF804A (zinc finger protein 804A)
- ENOSF1 (enolase superfamily member 1)
- NUMB (NUMB endocytic adaptor protein)
- TRPS1 (transcriptional repressor GATA binding 1)
- ADAMTS6 (ADAM metallopeptidase with thrombospondin type 1 motif 6)
- MAP4K4 (mitogen-activated protein kinase kinase kinase kinase 4)
- ANXA10 (annexin A10)
- SEMA3A (semaphorin 3A)
- ZSWIM6 (zinc finger SWIM-type containing 6)
- PTPN12 (protein tyrosine phosphatase non-receptor type 12)
- LTBP1 (latent transforming growth factor beta binding protein 1)
- PMEPA1 (prostate transmembrane protein, androgen induced 1)
- TGFB1 (transforming growth factor beta 1)
- ERN1 (endoplasmic reticulum to nucleus signaling 1)
- SEPTIN9 (septin 9)
- HLA-B (major histocompatibility complex, class I, B)
- SP100 (SP100 nuclear body protein)
- PLCB1 (phospholipase C beta 1)
- TMTC1 (transmembrane O-mannosyltransferase targeting cadherins 1)
- RAI14 (retinoic acid induced 14)
- ARL4C (ARF like GTPase 4C)
- RNF213 (ring finger protein 213)
- PRSS23 (serine protease 23)
- FTL (ferritin light chain)
- ZFP36L1 (ZFP36 like 1 zinc finger CCCH-type)
- OGDH (oxoglutarate dehydrogenase)
- SOX4 (SRY-box transcription factor 4)
- SYT1 (synaptotagmin 1)
- RPS19 (ribosomal protein S19)
- STXBP5 (syntaxin binding protein 5)
- S100A10 (S100 calcium binding protein A10)
- ANK3 (ankyrin 3)
- DNER (delta/notch like EGF repeat containing)
- RASAL2 (RAS protein activator like 2)
- ARIH1 (ariadne RBR E3 ubiquitin protein ligase 1)

Gene set: Finasteride_NCI-H1792
Finasteride perturbation in NCI-H1792 cell line (Tahoe Therapeutics)
